Organism: Homo sapiens
Source: Harmonizome dataset CM4AI KOLF21J CRISPRi Gene Perturbation Atlas
Set type: gene perturbation
Association: gene-gene perturbation associations by differential expression of gene A following perturbation of gene B
Measurement: gene expression by RNA-seq

Increased expression (264):
CYSRT1, STAR, PROKR1, PP2D1, PABPC1L2B, PCDH12, PPP1R14C, MDGA1, ILDR2, IMPG2, MESP2, GAB3, SOX21, PDCL2, SMC1B, ACADL, LRRC63, ATP6V0D2, CHL1, MAGEA4, TRIM17, SLITRK3, GPR162, ARL11, XKR7,
AGA-DT, H2BC21, METTL27, CFAP47, GGTA1, TENT5D, NRAP, HSD3B7, DNAAF6, CCNB3, TMEM151A, HGD, SCNN1G, DCAF4L1, CDH5, ZIC1, SPATA46, GPR55, SLC26A4, SPACDR, LIPH, EGFL6, ODAPH, TRIM15, H4C13,
CD160, FLI1, MYOM3, S100A3, NAPB, HIPK4, IDUA, SPINK14, ZPLD1, B3GNT9, TRPC5OS, RNF133, TMC8, LONRF2, ACP4, C1orf141, TRIM73, TRIM74, SERF1A, POSTN, ARRDC2, GLRA3, SYT15B, PAX5, OCSTAMP,
SPX, KLHDC7A, LGSN, PCDHGA9, GOLGA6L7, PNMA8B, CFAP65, RGS20, CCR9, GJD3, RSPH14, OR2AT4, CSAG3, DYNLRB2, SMPX, TNFSF8, CEACAM6, IMPG1, RIPK4, EFNB1, ZAR1, MAP3K4-AS1, KY, KCND1, NR1I3,
IDO2, CPED1, CYP26C1, FAM153A, ZNF99, OVGP1, MEI4, TMPRSS11D, CST11, FGF20, CABCOCO1, EFHB, TAMALIN, ARHGAP9, HPR, CCN3, VIT, WSCD2, PRB3, PCDHA6, CAPN14, SCRG1, RAB44, SLC6A2, CD8B,
MT1M, PSORS1C2, PLGLB2, RHBG, PTGDS, PTGDR, RUMY3, SLFN12L, DHH, CBFA2T3, CD8A, HK3, CCDC152, NAT16, IGF2, OR56B1, PATE2, CNTD1, LMOD3, EVPLL, KPNA7, KIF3B, IGFBP7, DYDC1, HSD17B13,
KCNF1, S100Z, TRADD, TIGD3, AKR1B15, ODF1, CIDEA, NGFR, NUPR1, VAX1, PCDHGA2, LRRC43, PCDHGA7, KCNK9, GOLGA6C, PIK3R6, TMEM184A, EOMES, HPGDS, SERPINB3, NAT2, GPR78, MAMLD1, ALDH1A1, MSMP,
STAP1, UPP2, TDO2, GSDMA, MPP4, GALNTL5, SLC17A6, ITIH6, NMUR2, ADRA2A, PRDM1, CD34, OR13G1, AMN, TEX36, RASL11A, RBM24, TG, ITGB7, CLCNKA, FGR, DUOXA1, TMEM215, SCNN1D, CD38,
CSF1R, LHX5, C5orf46, MESP1, ASCL1, NT5C1B, VWC2L, PREPL, GREB1L, ZNF316, SGCZ, ARPC1B, SPSB1, PDCD11, DIDO1, DIS3, CKMT1A, PDE2A, PHF19, C2orf80, UVRAG, PLEKHM1, FAM234A, TMEM117, ZNF396,
SMC2, ZNF417, NAA40, GAL, MYSM1, CDH20, NPY5R, RANBP6, SYNGR1, CHD9, RBM46, MYLK, NDUFAF1, MSN, GLUL, EIF5AL1, RETSAT, EPHA7, MRM1, POLR3GL, FMN1, NPAS3, SSH1, PHACTR1, FGD6,
GRK6, NTN1, DACH1, PPP2R3A, CABLES1, ZNF599, ABCG2, PGF, SH3RF3, PCDHB3, GRHL1, BCL2L10, NDUFS3, MAGI2

Decreased expression (142):
HS3ST1, CEBPD, OTX1, H2AC11, CD163L1, NES, TTLL9, KCNE5, TDRD7, FAM194C, SLC25A20, ZNF343, ACSL6, NBPF14, HHIPL1, PIK3R5, OTOA, CLCNKB, DNAH5, CREB5, GLB1L, H2BC10, FBLN5, DEPDC1B, CARD14,
CD4, TLR2, ARHGDIG, ACOT6, KLHL31, FAM124B, GDF15, ADCK5, KCNMB1, TNC, CD300A, PKD1L1, NCF2, USP27X, GPR82, BARX1, FAM78A, ANKRD37, MAPK15, IBA57, ZCCHC18, CCDC74B, OR56A1, TMEM272, PABPC4L,
CFAP144, PCDH19, JAKMIP1, CLEC4C, ADGRD1, CFAP90, KANK4, TTC29, SPACA9, NDN, DDX24, SNRPA, PCDH10, MUC3A, HARS2, C19orf85, STK11IP, TLCD1, NRBP1, C6orf47, PKNOX2, KANK3, OARD1, EXOSC8, CKMT1B,
MAZ, SLC25A36, UBXN1, LRRK1, CDK18, TUBG1, SNRPG, ZNF789, DBN1, NT5C3B, ABCC6, MND1, TTYH2, CAPN13, AP1G2, TAC1, PCP4L1, TRIM58, AMOT, VSTM4, USP31, MPV17L, ST8SIA2, RARRES1, MRPL1,
GMEB2, CNKSR1, RPL4, ATP10A, RPL8, PRELID1, NUFIP1, POFUT2, ARFIP2, RGS5, FAR2, GRWD1, SPACA6, BCL7B, ANP32E, NANOS1, BEX2, THAP11, TOMM40L, LRRC58, EIF2AK2, C1orf122, SNRPB2, IL27RA, CCT5,
FN3KRP, BEND3, JUND, EIF4G3, STYX, TC2N, SALL2, PPP3R1, AGTRAP, ATXN2, EPS8L1, DTYMK, ADRA2C, GYG1, SH3GLB2, BMAL1, MRPS34

Set: FANCM
Fanconi anemia, complementation group M. The Fanconi anemia complementation group (FANC) currently includes FANCA, FANCB, FANCC, FANCD1 (also called BRCA2), FANCD2, FANCE, FANCF, FANCG, FANCI, FANCJ (also called BRIP1), FANCL, FANCM and FANCN (also called PALB2). The previously defined group FANCH is the same as FANCA. Fanconi anemia is a genetically heterogeneous recessive disorder characterized by cytogenetic instability, hypersensitivity to DNA crosslinking agents, increased chromosomal breakage, and defective DNA repair. The members of the Fanconi anemia complementation group do not share sequence similarity; they are related by their assembly into a common nuclear protein complex. This gene encodes the protein for complementation group M. Alternative splicing results in multiple transcript variants. [provided by RefSeq, Apr 2015] (NCBI Entrez Gene Database, 57697)
